Set: Methylprednisolone succinate_SNU-1
Species: Homo sapiens
Database: Harmonizome dataset Tahoe Therapeutics Tahoe 100M Perturbation Atlas
Description: Methylprednisolone succinate perturbation in SNU-1 cell line (Tahoe Therapeutics)
Set type: drug perturbation
Association: gene-drug perturbation associations by differential expression of gene following drug perturbation
Measurement: gene expression by RNA-seq

Increased expression (100):
ERO1A, HSP90B1, NFAT5, HSPA5, ITGB1, GOLGA4, ADAM10, ZFAND3, FLNB, DSCAM, RBM39, TJP1, ZNF292, EZR, RBPJ, RTN4, MINDY2, GAPDH, GARS1, TXNRD1, EML4, CAMTA1, BIRC6, ELOVL5, SSBP2,
ZCCHC7, NUP58, EVI5, EIF4A2, JMJD1C, HSPA9, CRIM1, KMT2E, NBAS, SCD, ANKRD11, ROCK1, ECT2, TBL1XR1, EEF1A1, EXT1, LPP, NAMPT, ADAM9, QKI, PICALM, KDM3A, ANK2, LDHA, SBF2,
SETD5, NCKAP1, UBR5, GSK3B, GNPDA1, PTBP2, RNF145, COG5, BRWD1, PPP2R2A, TFG, PDE4D, CDC73, ZEB1, AKAP9, TMEM41B, PDGFC, UBA6, SEC31A, FNDC3B, SLC38A2, P4HB, CCNL1, PNISR, HDAC9,
ANKRD17, GFPT1, SAMD4A, HSP90AB1, HDLBP, PCBP2, NF1, NCEH1, TTC3, PABPC1, PTK2, WAC, CNOT6L, MED13L, KDM6A, PPP3CA, CD47, ZMYM2, TXNIP, TGFBR3, COPA, IARS1, SRPK2, PUM2, COG6

Decreased expression (100):
- BMP10 (bone morphogenetic protein 10)
- B3GALT1 (beta-1,3-galactosyltransferase 1)
- TPT1 (tumor protein, translationally-controlled 1)
- RPL35A (ribosomal protein L35a)
- MKI67 (marker of proliferation Ki-67)
- RPS6 (ribosomal protein S6)
- ALDH1A2 (aldehyde dehydrogenase 1 family member A2)
- RPLP1 (ribosomal protein lateral stalk subunit P1)
- CCND1 (cyclin D1)
- RPL31 (ribosomal protein L31)
- RPS8 (ribosomal protein S8)
- RPL34 (ribosomal protein L34)
- NAV2 (neuron navigator 2)
- TOP2A (DNA topoisomerase II alpha)
- TUBB4B (tubulin beta 4B class IVb)
- SDK1 (sidekick cell adhesion molecule 1)
- S100A4 (S100 calcium binding protein A4)
- RPLP2 (ribosomal protein lateral stalk subunit P2)
- MYO5C (myosin VC)
- RPL37A (ribosomal protein L37a)
- GLI3 (GLI family zinc finger 3)
- RPS27A (ribosomal protein S27a)
- ACTG1 (actin gamma 1)
- RPS12 (ribosomal protein S12)
- GALNT5 (polypeptide N-acetylgalactosaminyltransferase 5)
- HSP90AA1 (heat shock protein 90 alpha family class A member 1)
- EBNA1BP2 (EBNA1 binding protein 2)
- RACK1 (receptor for activated C kinase 1)
- ARL6IP1 (ARL6 interacting reticulophagy regulator 1)
- TMSB10 (thymosin beta 10)
- YWHAB (tyrosine 3-monooxygenase/tryptophan 5-monooxygenase activation protein beta)
- ZNF438 (zinc finger protein 438)
- AKAP12 (A-kinase anchoring protein 12)
- RPL38 (ribosomal protein L38)
- UNC13A (unc-13 homolog A)
- SLC1A3 (solute carrier family 1 member 3)
- RPL4 (ribosomal protein L4)
- HSPB1 (heat shock protein family B (small) member 1)
- S100A10 (S100 calcium binding protein A10)
- MACROD2 (mono-ADP ribosylhydrolase 2)
- ARL4C (ARF like GTPase 4C)
- BCOR (BCL6 corepressor)
- EMP3 (epithelial membrane protein 3 (MAM blood group))
- CALM1 (calmodulin 1)
- CALM2 (calmodulin 2)
- RPL7A (ribosomal protein L7a)
- RPS24 (ribosomal protein S24)
- RPS19 (ribosomal protein S19)
- RPL9 (ribosomal protein L9)
- THBD (thrombomodulin)
- RPS4X (ribosomal protein S4 X-linked)
- RPS14 (ribosomal protein S14)
- SMC4 (structural maintenance of chromosomes 4)
- HMGB1 (high mobility group box 1)
- KPNB1 (karyopherin subunit beta 1)
- TANC2 (tetratricopeptide repeat, ankyrin repeat and coiled-coil containing 2)
- TNFRSF11B (TNF receptor superfamily member 11b)
- DHRSX (dehydrogenase/reductase X-linked)
- LOC102724023 (glutamine amidotransferase class 1 domain containing 3B)
- DIAPH3 (diaphanous related formin 3)
- CUX1 (cut like homeobox 1)
- SYNE2 (spectrin repeat containing nuclear envelope protein 2)
- ITGA10 (integrin subunit alpha 10)
- RPL36A (ribosomal protein L36a)
- UBB (ubiquitin B)
- RPL26 (ribosomal protein L26)
- IFIT2 (interferon induced protein with tetratricopeptide repeats 2)
- SPRY4 (sprouty RTK signaling antagonist 4)
- GSE1 (Gse1 coiled-coil protein)
- IFITM3 (interferon induced transmembrane protein 3)
- PDE7B (phosphodiesterase 7B)
- TUBA1B (tubulin alpha 1b)
- S100A9 (S100 calcium binding protein A9)
- APLF (aprataxin and PNKP like factor)
- RPS13 (ribosomal protein S13)
- SEMA3A (semaphorin 3A)
- RPS16 (ribosomal protein S16)
- ASPM (assembly factor for spindle microtubules)
- IFI6 (interferon alpha inducible protein 6)
- EIF4G3 (eukaryotic translation initiation factor 4 gamma 3)
- FTL (ferritin light chain)
- PRG2 (proteoglycan 2, pro eosinophil major basic protein)
- RPL23 (ribosomal protein L23)
- CENPF (centromere protein F)
- TMBIM1 (transmembrane BAX inhibitor motif containing 1)
- CRPPA (CDP-L-ribitol pyrophosphorylase A)
- ASTN2 (astrotactin 2)
- RPL19 (ribosomal protein L19)
- STMN1 (stathmin 1)
- MYL12A (myosin light chain 12A)
- RPL36 (ribosomal protein L36)
- RRM2 (ribonucleotide reductase regulatory subunit M2)
- CEP112 (centrosomal protein 112)
- MYL12B (myosin light chain 12B)
- ANKS1B (ankyrin repeat and sterile alpha motif domain containing 1B)
- BICD1 (BICD cargo adaptor 1)
- RPLP0 (ribosomal protein lateral stalk subunit P0)
- RPL30 (ribosomal protein L30)
- PRH1 (proline rich protein HaeIII subfamily 1)
- FER1L6 (fer-1 like family member 6)
